Gene set: Tubulin inhibitor 6_HCT15
Species: Homo sapiens
Database: Harmonizome dataset Tahoe Therapeutics Tahoe 100M Perturbation Atlas
Description: Tubulin inhibitor 6 perturbation in HCT15 cell line (Tahoe Therapeutics)
Set type: drug perturbation
Association: gene-drug perturbation associations by differential expression of gene following drug perturbation
Measurement: gene expression by RNA-seq

Increased expression (100):
- HSP90B1 (heat shock protein 90 beta family member 1)
- GBE1 (1,4-alpha-glucan branching enzyme 1)
- HSP90AA1 (heat shock protein 90 alpha family class A member 1)
- POTEF (POTE ankyrin domain family member F)
- KRT8 (keratin 8)
- EEF1A1 (eukaryotic translation elongation factor 1 alpha 1)
- INTS6 (integrator complex subunit 6)
- TPM3 (tropomyosin 3)
- SDC4 (syndecan 4)
- P4HB (prolyl 4-hydroxylase subunit beta)
- EIF4G2 (eukaryotic translation initiation factor 4 gamma 2)
- VEGFA (vascular endothelial growth factor A)
- HSP90AB1 (heat shock protein 90 alpha family class B member 1)
- PABPC1 (poly(A) binding protein cytoplasmic 1)
- ENO1 (enolase 1)
- LDHA (lactate dehydrogenase A)
- EIF3A (eukaryotic translation initiation factor 3 subunit A)
- FNIP1 (folliculin interacting protein 1)
- GFPT1 (glutamine--fructose-6-phosphate transaminase 1)
- DSPP (dentin sialophosphoprotein)
- ZSWIM6 (zinc finger SWIM-type containing 6)
- GOLGB1 (golgin B1)
- HDLBP (high density lipoprotein binding protein)
- BNIP3L (BCL2 interacting protein 3 like)
- ITGA2 (integrin subunit alpha 2)
- PPP1R15A (protein phosphatase 1 regulatory subunit 15A)
- SEC24D (SEC24 homolog D, COPII component)
- BZW1 (basic leucine zipper and W2 domains 1)
- APLP2 (amyloid beta precursor like protein 2)
- MAP2K1 (mitogen-activated protein kinase kinase 1)
- ACTG1 (actin gamma 1)
- RRM2 (ribonucleotide reductase regulatory subunit M2)
- HSPA8 (heat shock protein family A (Hsp70) member 8)
- TTC3 (tetratricopeptide repeat domain 3)
- PFKFB3 (6-phosphofructo-2-kinase/fructose-2,6-biphosphatase 3)
- CEMIP2 (cell migration inducing hyaluronidase 2)
- DNAJC5 (DnaJ heat shock protein family (Hsp40) member C5)
- KRT18 (keratin 18)
- TLN1 (talin 1)
- POU2F2 (POU class 2 homeobox 2)
- HOMER1 (homer scaffold protein 1)
- HNRNPA1 (heterogeneous nuclear ribonucleoprotein A1)
- TMED2 (transmembrane p24 trafficking protein 2)
- ARRDC3 (arrestin domain containing 3)
- MAPK1IP1L (mitogen-activated protein kinase 1 interacting protein 1 like)
- G3BP2 (G3BP stress granule assembly factor 2)
- MYL6 (myosin light chain 6)
- HELZ (helicase with zinc finger)
- RPS12 (ribosomal protein S12)
- PDXDC1 (pyridoxal dependent decarboxylase domain containing 1)
- FOXO3 (forkhead box O3)
- CLU (clusterin)
- RIPK1 (receptor interacting serine/threonine kinase 1)
- HIVEP2 (HIVEP zinc finger 2)
- EIF4A2 (eukaryotic translation initiation factor 4A2)
- AKAP9 (A-kinase anchoring protein 9)
- BHLHE40 (basic helix-loop-helix family member e40)
- FNDC3B (fibronectin type III domain containing 3B)
- P4HA1 (prolyl 4-hydroxylase subunit alpha 1)
- GOLGA2 (golgin A2)
- MACROD2 (mono-ADP ribosylhydrolase 2)
- KAZN (kazrin, periplakin interacting protein)
- HERPUD1 (homocysteine inducible ER protein with ubiquitin like domain 1)
- CRIM1 (cysteine rich transmembrane BMP regulator 1)
- SUPT6H (SPT6 homolog, histone chaperone and transcription elongation factor)
- AKAP12 (A-kinase anchoring protein 12)
- ZNF292 (zinc finger protein 292)
- SEPTIN9 (septin 9)
- ATXN1 (ataxin 1)
- CANX (calnexin)
- PLOD2 (procollagen-lysine,2-oxoglutarate 5-dioxygenase 2)
- CNBP (CCHC-type zinc finger nucleic acid binding protein)
- PGM3 (phosphoglucomutase 3)
- FAM91A1 (family with sequence similarity 91 member A1)
- PIK3R3 (phosphoinositide-3-kinase regulatory subunit 3)
- ADD1 (adducin 1)
- CELF2 (CUGBP Elav-like family member 2)
- TJP1 (tight junction protein 1)
- FOS (Fos proto-oncogene, AP-1 transcription factor subunit)
- ATP2A2 (ATPase sarcoplasmic/endoplasmic reticulum Ca2+ transporting 2)
- LMAN1 (lectin, mannose binding 1)
- ARFGEF1 (ARF guanine nucleotide exchange factor 1)
- ASAP2 (ArfGAP with SH3 domain, ankyrin repeat and PH domain 2)
- N4BP2L2 (NEDD4 binding protein 2 like 2)
- PJA2 (praja ring finger ubiquitin ligase 2)
- GCLC (glutamate-cysteine ligase catalytic subunit)
- CNN3 (calponin 3)
- CCNYL1 (cyclin Y like 1)
- SET (SET nuclear proto-oncogene)
- DIAPH1 (diaphanous related formin 1)
- SLC16A3 (solute carrier family 16 member 3)
- CNOT1 (CCR4-NOT transcription complex subunit 1)
- TGFB1 (transforming growth factor beta 1)
- GOLT1B (golgi transport 1B)
- HNRNPA3 (heterogeneous nuclear ribonucleoprotein A3)
- DNAJC3 (DnaJ heat shock protein family (Hsp40) member C3)
- SSR1 (signal sequence receptor subunit 1)
- GLS2 (glutaminase 2)
- DNAJC10 (DnaJ heat shock protein family (Hsp40) member C10)
- PLEKHA6 (pleckstrin homology domain containing A6)

Decreased expression (100):
GAPDH, TMSB10, PTMA, PKM, RPS6, RPS24, NDRG1, UBC, RPLP1, FTL, RPS27A, RPL35A, TXNRD1, S100A10, SCD, CTNND1, PNISR, RPL34, DLG1, FDPS, WSB1, RPL23, TAF15, RPL31, RPL32,
ARL6IP1, TUBB4B, HNRNPH1, TPM4, FLNB, LDHB, GLG1, PERP, SLC25A36, RPL11, RPS23, FAT1, NFAT5, NF1, TAX1BP1, JMJD1C, RPS19, RPS5, GNAS, TPI1, HLA-A, MED13L, TPT1, RPS15, APBB2,
ANK3, CELF1, RPL18, RPL8, RPS21, CNOT2, CALM2, RPS29, CALM1, SMARCC1, RPL5, AP3B1, UBE2B, PRRC2C, S100A9, RPLP2, HMGB1, BIRC6, WAC, KHDRBS1, CCND1, RPL19, CCNI, NPEPPS, MBD5,
EEF2, TUBB, HMGA1, ASH1L, MAP3K2, EIF4A1, NOP58, KPNB1, MED13, GCC2, SLC38A2, TEAD1, MKI67, KDM3A, EIF5B, TM9SF3, ZNF518A, WASF2, NUCKS1, EIF2S2, ARF4, RPL15, PLAUR, PRAG1, XPO1
